Gene set: SR-27897
Species: Homo sapiens
Database: Enrichr library LINCS L1000 Chem Pert Consensus Sigs
Set type: genes differentially expressed after treatment with a drug or compound
Resource: https://maayanlab.cloud/sigcom-lincs/#/Download

Up-regulated or higher (250):
AASDHPPT ACTA2 ACTB ACTR3 ADAM19 ADM ADORA2B AK4 AK5 AKT3 ALCAM ANAPC15 ANXA1 APOC1 AQP4 AQP9 ARHGDIB ARPC3 ARPC5 ARPP19 ARPP21 ATP6V1D AUTS2 AZIN1 BCAT1
BGN C5AR1 CA2 CADM1 CAPG CBS CCDC47 CCK CCRL2 CD58 CD74 CDC42 CDCA4 CDH2 CEMIP CHST2 CLDN10 CNN2 CNOT7 COL5A1 COMMD10 COX5B CRABP1 CREB3L1 CSNK1A1
CTSB CTSH CTSS CTSZ CYB5R4 CYP1B1 CYP27A1 DACT1 DEFA5 DIPK1A DIRAS3 DMAC2L DPYD DUOX2 EBAG9 EGR2 EIF2S2 EIF4EBP1 ENC1 ENG EPHB2 EREG ERH ESD ETNPPL
EVI2A F3 FERMT1 FGFR3 FOXA2 FOXG1 FXYD5 G3BP1 GABRB1 GAPDH GFAP GGH GNAS GPR37 GPX2 GSTO1 GSTT1 HDGFL3 HEY1 HLA-DRA HNMT HOPX HSPA13 ID3 IER3
IFITM1 IFITM2 IFITM3 IGFBP3 IGFBP5 INHBA IQGAP2 KLF2 KYAT3 LAMP5 LAPTM5 LBH LDB2 LEF1 LEFTY1 LGI1 LIPG LMNB1 LMO4 LOX LPXN LRIF1 LRP4 LRRC17 LSM7
LSP1 LTF LY86 LYN LYPLA1 MAP2K5 MARCKSL1 MAT2B MDFIC MICAL2 MKNK2 MMP12 MRPL15 MRPL40 MT3 MUC5B MYBPC1 NAMPT NMI NPM1 NPM3 NR1H2 NR2E1 NREP NRGN
OGFOD1 OLFM4 OLR1 OPHN1 OXTR PACSIN3 PAK1 PCK2 PCNA PDE4A PDE8B PDIA3 PDLIM3 PEA15 PEG3 PFN1 PHLDA1 PLA2G2A PLAT PLAUR PLPBP PLPPR4 PMEPA1 PMP2 POLE2
POPDC3 PRKD3 PRMT1 PTPRD RAB15 RAD23B RBM3 RBM7 RBP1 RCN2 RFTN1 RGS10 RPA3 RPL26L1 RPL36 RPRD1A RPS4Y1 RSL24D1 RUBCNL S100P SALL1 SASH3 SCG5 SDC2 SDHD
SEC24D SELENOF SELENOP SELL SERINC5 SIRT3 SLC12A8 SLC2A1 SLC4A4 SLC7A11 SLN SMAP1 SPARC SPCS3 SPOCK1 SPRR3 SRPX2 SRRD STIMATE TBX2 TCEA1 TGFBI TGIF1 THBS1 THBS2
TIMM9 TLR4 TM6SF1 TMED9 TMEM123 TMEM158 TMEM243 TMEM47 TMOD1 TMPRSS4 TPGS2 TPM4 TREM1 TRIM22 TXNDC9 TXNL1 TYRP1 UBE2E1 VOPP1 VSNL1 WIF1 WNT5A XPO7 YIPF5 YWHAB

Down-regulated or lower (245):
PDZK1IP1, WSB1, FST, TOB1, IP6K2, DUSP6, DHCR24, TBC1D8, HSPA1A, SLCO4C1, HLA-DQA1, AMDHD2, CXCL9, PNN, SERPINI1, SLC20A1, SCAF4, KCNK3, TMEM45A, CDKN2C, VTCN1, SERPINB6, ADAMTS1, NKTR, COL14A1,
PEG10, SPP1, ADGRG6, ZBTB20, SYNM, P4HTM, PPL, VNN1, RPS6KA5, CRABP2, RASA4, JUP, SLC6A8, SCGB1D2, SOD2, CAV1, KRT14, SLC1A1, AP1G2, ACADVL, COL15A1, LAMC1, DPT, AKR7A2, HMGCS1,
RBM47, ARID5B, CCL20, AMOTL2, RUFY3, ITPRID2, SLC25A1, TST, PXN, DUSP4, TGFBR2, CNPY3, CFD, KLHL21, STUB1, CRIP1, HSPA4L, NAXD, LUC7L3, UBR4, ALDH1A1, TTC39A, ERBB2, FABP4, TBC1D4,
HSPB8, RGS2, SULT1A1, STK39, GOLGB1, TGFBR3, ELANE, FASTKD5, P2RY14, FBLN1, PFKM, SERPINB3, AKR1C3, ACAA1, NFATC3, FGL2, FASN, CALML3, CRISP3, LAP3, LAMB1, CXCL11, CCL8, MAP7, CTSK,
YPEL5, AKAP9, CTSA, NOTCH2NLA, TNFAIP2, GALNT11, PIP, S100A7, LAMA5, CITED2, SPON2, ASS1, MAMLD1, IRS2, KRT8, DSP, SRPX, KRT19, SCPEP1, LYST, HSPA6, HOXB7, FXYD2, CXCL1, FAM117A,
ACKR1, TM7SF2, IL6R, DHRS7, SCUBE2, TPSB2, GZMA, C2CD5, PRP4K, DEGS1, LSM5, ACSF2, CST7, COL4A5, CASP10, MAGEB2, MAPK8IP3, MLLT11, FBLN2, GAS6, LUC7L, ZSWIM8, AKR1C1, SLC27A2, S100A14,
PILRB, NXN, ESYT1, HOXA5, CHRDL1, AIFM1, KLF11, DLG5, LRPPRC, CCL19, YBX3, IGF2BP3, RADX, LGALS2, RPL10, DAB2, ADIRF, LDOC1, LRRC1, CLU, APOD, ADIPOQ, LSS, SCGB2A2, COL4A6,
TPSAB1, AGTR1, ZC3HAV1, SERPINB4, KCTD12, SLC3A1, CTSW, AZU1, RFX5, MYO5C, RHOD, REV3L, RND3, EPB41L3, AOC3, CFB, SPATA20, AKR7A3, CGA, TSPAN13, TMPRSS3, PLAAT3, NXF1, PERP, CYP26B1,
ARHGAP29, SVIL, AZGP1, NKG7, LAMA3, OSBPL10, RHOF, LARP4, BPHL, CCN5, BIRC3, ZDHHC11, MTCL1, INSM1, PIEZO1, DNAJC12, CNPY2, ITGBL1, ALDH1A3, CXCL13, DCLK1, RBCK1, CIAO3, SULT1C2, HOXC6,
ZEB1, MYO6, TMEM106C, MYLIP, FAM50A, PBLD, TNFRSF25, GSDMB, RUNX1T1, ANK2, TFPI2, MSRB1, AKAP12, SFRP1, MAOB, GPX3, SOWAHC, GSE1, NVL, HDAC4
